Organism: Homo sapiens
Source: Enrichr library LINCS L1000 Chem Pert
Set type: genes differentially expressed after treatment with a drug or compound
Resource: https://clue.io/

Up-regulated or higher (41):
- AHCYL2 (adenosylhomocysteinase like 2)
- ALDH4A1 (aldehyde dehydrogenase 4 family member A1)
- ALDH9A1 (aldehyde dehydrogenase 9 family member A1)
- APC2 (APC regulator of Wnt signaling pathway 2)
- APOC1 (apolipoprotein C1)
- ASMT (acetylserotonin O-methyltransferase)
- BAX (BCL2 associated X, apoptosis regulator)
- CCDC81 (coiled-coil domain containing 81)
- CDC16 (cell division cycle 16)
- CFLAR (CASP8 and FADD like apoptosis regulator)
- CLEC1B (C-type lectin domain family 1 member B)
- CREB1 (cAMP responsive element binding protein 1)
- CSK (C-terminal Src kinase)
- DDR1 (discoidin domain receptor tyrosine kinase 1)
- DDX19A (DEAD-box helicase 19A)
- DKFZP434A062 (uncharacterized LOC26102)
- EHD1 (EH domain containing 1)
- ESYT1 (extended synaptotagmin 1)
- ETAA1 (ETAA1 activator of ATR kinase)
- GJB3 (gap junction protein beta 3)
- INF2 (inverted formin 2)
- ING1 (inhibitor of growth family member 1)
- INTS9 (integrator complex subunit 9)
- KCNMA1 (potassium calcium-activated channel subfamily M alpha 1)
- LHCGR (luteinizing hormone/choriogonadotropin receptor)
- MEST (mesoderm specific transcript)
- MPZL1 (myelin protein zero like 1)
- NCR1 (natural cytotoxicity triggering receptor 1)
- PGAM1 (phosphoglycerate mutase 1)
- POLR2I (RNA polymerase II subunit I)
- PRPF18 (pre-mRNA processing factor 18)
- PTK2B (protein tyrosine kinase 2 beta)
- RPS6KB1 (ribosomal protein S6 kinase B1)
- TAX1BP1 (Tax1 binding protein 1)
- TBXA2R (thromboxane A2 receptor)
- TIMELESS (timeless circadian regulator)
- ZNF335 (zinc finger protein 335)
- ZNF821 (zinc finger protein 821)
- ZNF83 (zinc finger protein 83)
- ZNF862 (zinc finger protein 862)
- ZNF91 (zinc finger protein 91)

Down-regulated or lower (34):
- ALOX5AP (arachidonate 5-lipoxygenase activating protein)
- APPBP2 (amyloid beta precursor protein binding protein 2)
- ACTG1 (actin gamma 1)
- AGK (acylglycerol kinase)
- IGF2BP2 (insulin like growth factor 2 mRNA binding protein 2)
- CALU (calumenin)
- ENPP1 (ectonucleotide pyrophosphatase/phosphodiesterase 1)
- ASIC3 (acid sensing ion channel subunit 3)
- PHC1 (polyhomeotic homolog 1)
- CDC14B (cell division cycle 14B)
- DPYS (dihydropyrimidinase)
- PIGB (phosphatidylinositol glycan anchor biosynthesis class B)
- CTRB2 (chymotrypsinogen B2)
- CBLL1 (Cbl proto-oncogene like 1)
- BEX4 (brain expressed X-linked 4)
- SOX11 (SRY-box transcription factor 11)
- HSPG2 (heparan sulfate proteoglycan 2)
- TMEM97 (transmembrane protein 97)
- BAG4 (BAG cochaperone 4)
- PKLR (pyruvate kinase L/R)
- ASB8 (ankyrin repeat and SOCS box containing 8)
- CDKN2D (cyclin dependent kinase inhibitor 2D)
- KRT10 (keratin 10)
- CCZ1 (CCZ1 vacuolar protein trafficking and biogenesis associated)
- EID1 (EP300 interacting inhibitor of differentiation 1)
- HNRNPL (heterogeneous nuclear ribonucleoprotein L)
- CNPY3 (canopy FGF signaling regulator 3)
- RASGRF1 (Ras protein specific guanine nucleotide releasing factor 1)
- APMAP (adipocyte plasma membrane associated protein)
- IQSEC3 (IQ motif and Sec7 domain ArfGEF 3)
- HNRNPH2 (heterogeneous nuclear ribonucleoprotein H2)
- CCNC (cyclin C)
- AKT1 (AKT serine/threonine kinase 1)
- CHD7 (chromodomain helicase DNA binding protein 7)

Gene list: CPC007 A375 24H-ncgc00183399-01-10.0
